CPC013 NPC 24H-BRD-K27630390-10.0
Homo sapiens, Enrichr library LINCS L1000 Chem Pert

Set type: genes differentially expressed after treatment with a drug or compound
Resource: https://clue.io/

Up-regulated or higher (45):
ABCC5, ALDH4A1, ALMS1, AP3S2, ARFGAP1, BAZ2A, BCAN, CACNB2, CDH3, CEP104, COMMD8, CTAGE11P, DNAJB2, DNMT1, DOCK9, ELK1, EP300, FAM234B, FOSL1, FSD1, GMNN, GUF1, HIGD1B, HUS1, IGF1R,
IL16, INF2, ING1, ITGA8, MAPRE3, MLEC, NPAS2, NUP214, OSM, OXA1L, SFRP1, SKIC8, SNHG20, TAF6, TGM1, TJAP1, TM4SF1, XK, ZNF821, ZNF83

Down-regulated or lower (41):
- ADAM18 (ADAM metallopeptidase domain 18)
- ADRB1 (adrenoceptor beta 1)
- ART3 (ADP-ribosyltransferase 3 (inactive))
- ASMT (acetylserotonin O-methyltransferase)
- ATP2A3 (ATPase sarcoplasmic/endoplasmic reticulum Ca2+ transporting 3)
- BCLAF1 (BCL2 associated transcription factor 1)
- BTC (betacellulin)
- C6orf62 (chromosome 6 open reading frame 62)
- CAPN10 (calpain 10)
- CEBPD (CCAAT enhancer binding protein delta)
- CFLAR (CASP8 and FADD like apoptosis regulator)
- CHD8 (chromodomain helicase DNA binding protein 8)
- CNOT4 (CCR4-NOT transcription complex subunit 4)
- CPM (carboxypeptidase M)
- CTDP1 (CTD phosphatase 1)
- CTDSP1 (CTD small phosphatase 1)
- ESS2 (ess-2 spliceosome associated protein)
- FASTKD1 (FASTK mitochondrial RNA regulator 1)
- FBXO38 (F-box protein 38)
- FOXM1 (forkhead box M1)
- GATA3 (GATA binding protein 3)
- HBB (hemoglobin subunit beta)
- HERC6 (HECT and RLD domain containing E3 ubiquitin protein ligase family member 6)
- IFNA14 (interferon alpha 14)
- ITGB5 (integrin subunit beta 5)
- KIF14 (kinesin family member 14)
- MCM3 (minichromosome maintenance complex component 3)
- NR2E3 (nuclear receptor subfamily 2 group E member 3)
- PAK4 (p21 (RAC1) activated kinase 4)
- POLE2 (DNA polymerase epsilon 2, accessory subunit)
- PVR (PVR cell adhesion molecule)
- UTP14A (UTP14A small subunit processome component)
- ZNF783 (zinc finger protein 783)
- ZNF839 (zinc finger protein 839)
- ZNHIT2 (zinc finger HIT-type containing 2)
- ZPBP (zona pellucida binding protein)
- ZRSR2 (zinc finger CCCH-type, RNA binding motif and serine/arginine rich 2)
- ZSCAN12 (zinc finger and SCAN domain containing 12)
- ZSCAN16 (zinc finger and SCAN domain containing 16)
- ZYX (zyxin)
- ZZEF1 (zinc finger ZZ-type and EF-hand domain containing 1)
